Set: Waves Spinal Regeneration Toll-Like GSE149446 1
Species: Homo sapiens
Database: Enrichr library RNAseq Automatic GEO Signatures Human
Study: GSE149446
Set type: genes differentially expressed between conditions of a GEO RNA-seq study

Up-regulated or higher (250):
AC009487.6, AC009950.1, AC138969.4, ACSL4, ADAT1, AIMP1, AKR7L, ALCAM, ANKRD1, ANLN, ANTXR2, AOX1, AP000295.9, ARPP19, ASAH2B, ATG12, ATP8B1, AVPI1, BAZ1A, BCAR3, BLOC1S5-TXNDC5, BLTP3B, BTBD8, C10orf88, C18orf32,
C22orf39, CCDC85B, CCN1, CCN2, CCND1, CDK8, CEMIP, CENPS-CORT, CHKB-CPT1B, CHST3, CILP2, CLASP2, CLOCK, CNOT11, CPEB4, CREB1, CRIM1, CTAGE9, CTC-432M15.3, CTC-454I21.3, CUL4A, DGKH, DIAPH1, DIAPH3, DIP2B,
DKK1, DNAJC18, DOCK10, DYM, DYNC1LI1, DYRK2, EFCAB13, EGLN1, EIF2AK2, EIF3CL, ERO1B, ESM1, EVA1C, F3, FAM186B, FAM3C, FASTKD1, FBXO28, FBXO45, FGF1, FGF2, FGF23, FMN1, FMN2, FNDC3A,
GALNT4, GBP4, GHDC, GNL3LP1, GNPDA1, GOLGA6L5P, GPHRA, GPRC5A, GSPT1, H2AX, H4C15, HBEGF, HHIP, HKDC1, HMGN2P3, HOXD3, HSPE1P3, HYPK, ID1, ID3, IFNWP2, IGFBP3, IL18, IL7R, INO80B-WBP1,
JUN, KATNAL1, KIAA1549L, KIF20B, KLF15, KLF2, KNL1, KPNA3, LAMC2, LETM2, LIMCH1, LOC102724560, LRRC58, LRRC8C, LYST, MAPK6, MAPK8, MARCHF4, MBNL1, MBOAT2, MGA, MGAT5, MMS22L, MTMR6, MYBL1,
MYO7B, NAMPTP1, NAV3, NBPF26, NCEH1, NDC1, NDUFC2-KCTD14, NEDD1, NHLRC2, NIN, NMNAT2, NPIPB4, NPR3, NR2F2, NT5E, NUFIP2, NUP153, OSBP2, OSBPL8, PAN3, PAQR5, PDE10A, PDE1C, PDF, PDGFD,
PDXP, PHIP, PI4K2B, PIBF1, PIK3AP1, PIK3R2, PLAUR, PLXNA2, PODXL, POLK, POMZP3, POTEG, PPIAP22, PRDM2, PSMC1P1, PTPN11, PWP2, RAB3B, RAB5IF, RALGPS2, RAPGEF2, RBM27, RGMB, RGPD6, RHOBTB3,
RIF1, RND3, RP11-140L24.4, RP11-162P23.2, RP11-241F15.7, RP11-326A19.5, RP11-468E2.2, RP11-552F3.12, RP11-598P20.5, RP11-82H13.2, RPL39L, RPL3P4, RPSA2, RUNX1, RYBP, SACS, SAMD9, SCARF2, SCHIP1, SCN8A, SELENOI, SEMA3D, SERBP1P5, SERF1A, SERPINB7,
SERPINB8, SERPINE1, SIPA1L3, SLC1A3, SLC25A24, SLC25A33, SLC43A1, SLC6A8, SLC7A11, SLC7A6, SLFN12, SMAP1, SMG1, SMG1P2, SMURF2, SNAPC1, SPDYE5, SPRED2, SREK1IP1, STX11, SYDE1, TACC1, TASOR2, TEAD1, THBS1,
THOC3, TMEM158, TNPO1, TRAM2, TRIM34, TXNRD1, UBASH3B, UBE2S, UBR1, UHMK1, UPK3BL1, USP47, VCAN, WASH4P, WNT7B, WWC2, XIAP, XXBAC-BPG246D15.9, XXBAC-BPG32J3.22, YRDC, ZBTB2, ZC3H12C, ZNF114, ZNF431, ZNF542P

Down-regulated or lower (250):
LY6G5B, PIGZ, RPL36, NUCB1, C12orf57, MT-CO2, MT-CYB, G6PD, CCNL2, COX4I1, KIFC2, ARL2, IFI44L, ACOT8, SPNS2, NPIPA1, COPE, RPL13A, MT-ND4, LAMTOR5, LAMA2, PPT2, SNURF, RP1-130H16.18, RNASEK-C17orf49,
MT-ATP8, CTC-479C5.12, CD82, NDRG2, RP5-1022E24.6, MTATP6P1, PTMS, AC113404.1, PGS1, MT-ND6, RP11-468E2.1, PLD3, METTL26, IBA57, RP11-347C12.1, BANP, GPHRB, GET3, ARPC4-TTLL3, RPL37A, RP5-1028K7.3, LGR4, NREP, EVL, PIDD1,
HSD17B7, SLC25A6, MT-CO3, RP11-298I3.5, MTND2P28, IFI35, CCDC78, NDUFA13, PRR19, SELENON, RPL9P8, PDLIM7, DDIT4, AP1G2, FTL, IQCJ-SCHIP1, HDAC3, MT-ND1, SNAP25, NUDT6, RP11-329A14.1, AKR1B10, MTRNR2L1, FDPS, ABCC3,
TAPBP, MYL6, NDUFB8, ACY1, FAM193B, NBEAL2, SLC27A1, MT-CO1, IP6K2, RPS17, TIMM8B, ZNF862, GUK1, SEMA6B, IFITM3, RP11-673C5.1, TMEM134, CPT1B, CEP131, RP11-1212A22.4, RPP21, UCKL1, NIPSNAP1, UBE2SP2, HEMK1,
IFT70A, SMG1P5, GPX4, GCOM1, ACADVL, CROCC, CCDC106, DPM3, PRICKLE4, CTD-2369P2.12, MAN1B1, RP11-949J7.8, MMP2, HIGD2A, RP5-864K19.6, SAA2, CNOT12, MT-ND2, THTPA, NME4, GNL1, C1S, RP5-850E9.3, NDUFA1, CFAP92,
EME2, VPS28, SPDYE1, TSC22D4, BLVRB, DBN1, CCDC40, RRAD, NDUFB6, MT-ND5, RTEL1, CBS, H2BC12, RP11-514P8.6, MTRNR2L8, CNTNAP1, ARSD, COG7, EPHX1, RPL28, RP11-435I10.4, NSUN5P2, BIN1, SP110, HIRA,
TMC4, RPL18A, MTRNR2L12, RPL26, RAMP1, RBM47, SMIM11B, C19orf48P, PPAN, EIF1AXP1, RAD23A, POLD4, ARAF, RP11-613M10.8, MTND4P12, RPL35, MMACHC, SYNPO, GAGE2E, SDHAP2, CTC-360G5.8, KLRC3, ATP6V1G2, ARFIP2, NPIPA5,
CYB561D1, CH507-9B2.4, POLR2I, AC004057.1, ZNF446, RP11-577H5.5, AC108938.5, RBMX2, RP11-977G19.10, SPATA20, ETS2, COX6A1P2, MCRIP1, KLRC2, CDK5RAP3, TXNIP, TNS2, FHIP2B, GATD1, RP11-561B11.2, CDK5, SPECC1L-ADORA2A, GOLGA6L4, FKBP8, CYP4V2,
WBP1, CRABP2, PCOLCE, ACP6, SULT1A4, GFPT2, SLC25A39, AKR1B1, PRDX5, ASPA, BLVRA, RP11-108O10.8, MT-ATP6, EGFL8, MICAL1, PHPT1, TMUB2, TTLL3, UQCRQ, NPHP3-ACAD11, AC008522.1, RPS6KB2, RAB43, CTD-3074O7.11, VCAM1,
ZBTB8B, RGPD5, CPT1C, TMEM150A, ITPKC, RAB1B, BCDIN3D, IRF9, AC007192.4, MYL6B, RGL2, CCHCR1, MTRNR2L4, OBSCN, PBX1, RGPD2, TGIF2-RAB5IF, SERF2, C1RL, BTBD8, EMP3, SHF, H2AC18, TECR, AC010980.2
